Compound: clozapine
Species: Homo sapiens
Database: DSigDB
Evidence: expression signature from Connectivity Map microarrays

Up in PC3 cells (1):
TMEM63A
